Organism: Homo sapiens
Source: Enrichr library LINCS L1000 Chem Pert
Set type: genes differentially expressed after treatment with a drug or compound
Resource: https://clue.io/

Up-regulated or higher (114):
DYNC1LI1, APOE, TRIM3, FXR1, ANKLE2, EDEM3, PPFIBP2, AAK1, HEMK1, ZNF783, ATP6V0A2, CDH8, INHBE, NCR3, NPR1, DDIT4, ZXDC, ADAP2, PRCP, PCMT1, ADAMTS8, LGR5, GOLGA2, MTMR7, CDO1,
MAP2K2, CAMK2B, ADH5, DPY19L4, ITGB6, C11orf71, MBD3, FAXDC2, KCNJ12, EDEM2, WSB1, HOXA10, DCAF6, NR1H2, P4HTM, HTR5A, CEP164, KCNJ5, TGFB3, HEBP1, AOC2, ART3, ADAT1, ICAM2, ACSBG1,
IGKC, ARPC2, CMTM6, ATP2B1, HBB, EIF5A, ITGB5, GDF10, ARHGAP32, BNIP3, ESR1, PVALB, DDB2, ITCH, ZWINT, LOC145678, HSPG2, EGFR, SH3BP5, MPC2, CALD1, NPEPL1, NUBP2, ZXDB, PDE4DIP,
JPT2, DTNA, CALU, DDX31, ATP2B2, CCHCR1, BAP1, MRPL24, PLSCR2, AICDA, UBQLN2, BNIP3L, PURA, KRT16, PLCB3, HAVCR1, RBM15B, PVR, IKZF1, PLPBP, CHCHD7, CDC40, PKP3, DDX28, ATXN2L,
UBE2C, CCDC30, NOX4, GNL3L, TCF12, DNAAF2, HNRNPA3, HYMAI, FN1, NBR1, CLN8, VWA7, ATN1, ARHGAP33

Down-regulated or lower (105):
AURKB, DR1, ZNF862, CXCR3, BAD, BICD2, ARF4, DSP, CRYZ, TMCO1, ASPH, ILK, CUL9, COG7, GTF3A, BCR, ECPAS, DSG2, ELK4, DDX10, BMAL1, BDH2, SKIC2, TSEN2, ZNF821,
FGA, AQP1, ADD3, SMNDC1, CBFA2T2, COMT, MSH6, IL4R, GRM4, KAT7, ADSS2, DEGS1, APOD, LSR, GPER1, ITSN1, APOE, JADE2, PRY, GPR176, HMG20B, CXCL13, BNC2, ATXN10, DAXX,
GATA3, DKC1, KAT6A, AGK, CHRNG, ADCY3, LINC00574, TFDP1, POU5F1P4, SPDL1, DFFA, HSPB1, ZNF83, PPAT, PLSCR3, GPRASP3, ADCY2, ACTR5, HFE, GFAP, DLG3, BRCA2, APLNR, PTPN13, COASY,
KHDRBS3, APOC4, NGRN, CTNNA1, FLJ42627, ZNF586, NRG1, ASCC3, ABR, LHX1, GTF2IRD1, CEP85, KLHL21, FRMPD4, IFNA21, TOP2A, ABCB8, EML3, CRHR2, ING1, ASPHD1, WNT6, APC2, ICAM3, CR2,
ARHGAP25, ASGR2, EIF4EBP1, CD163, ATP2C1

Gene list: CPC004 HEPG2 6H-mitomycin c-10.0
